alclometasone
Homo sapiens, DSigDB

Evidence: expression signature from Connectivity Map microarrays

Down in HL60 cells (1):
CCL2

Up in HL60 cells (34):
ACSL1, ADORA3, AREG, CCL20, CPD, CXCR4, DKK2, DUSP1, FGR, FKBP5, FLT3, FPR1, IL13RA1, IL1R2, IRAK3, KLF9, MAFB, MAFF, NFKBIA, PER1, PHC2, PRKAR2B, PSTPIP2, RHOB, RHOH,
SAMSN1, SDC2, SMARCA2, TMEM39A, TMT1A, TPST1, TSC22D3, UPP1, ZBTB16

Down in PC3 cells (2):
- CXCL8 (C-X-C motif chemokine ligand 8)
- IL1B (interleukin 1 beta)

Up in PC3 cells (8):
- DUSP1 (dual specificity phosphatase 1)
- JADE2 (jade family PHD finger 2)
- MT1X (metallothionein 1X)
- NAV2 (neuron navigator 2)
- NNMT (nicotinamide N-methyltransferase)
- PLAT (plasminogen activator, tissue type)
- SCNN1A (sodium channel epithelial 1 subunit alpha)
- SNAI2 (snail family transcriptional repressor 2)
